Organism: Homo sapiens
Source: Enrichr library Sciplex Drug Perturbation Signatures 2025
Set type: genes differentially expressed after treatment with a drug or compound
Resource: https://jaspar.elixir.no/

Up-regulated or higher (499):
PLEKHG3, FANCA, PDS5B, GNG12, RGS20, RNF40, ANKRD27, RPSA, MLLT6, COL4A3, CHD9, COPB1, KRT18, SNRNP200, LRP5, ANKRD33B, XRCC5, TUBB, TXNRD1, NUP188, RBBP6, ZDHHC17, EEF1D, CLU, FOCAD,
IDH3G, CCDC88A, CLDN2, KANK2, BAZ2A, CLYBL, TPX2, YWHAB, AKR1C3, COMMD10, PHAX, ATAD5, TIMM17A, MECP2, UBE2L3, IRF2BP2, RPS5, PPP2R5E, YY1, SLC7A11, GEN1, MED24, TSPAN9, PIP4K2B, TMBIM6,
E2F3, CNOT6, PABPC1, HDHD3, SERPINE1, PCDH9, ITGA3, EZH1, DNAJC7, AATF, KYNU, EPS15, CHSY1, CDC73, ELP4, CYP20A1, TXNDC11, CFDP1, POLA2, LIMCH1, HNRNPH1, HSF1, HADHA, PRKCI, EXOSC1,
TMEM120B, LETMD1, RDX, BRCA1, STK32B, FUS, QSOX1, RTTN, KCNK6, CYP4F3, BMS1, RTN4, SMAD6, CCDC80, TOMM70, AKAP12, MMADHC, RPS8, NR3C1, MUC13, SLC7A5, NR2F2, CDK6, GLI2, BIRC6,
CHN1, AKR1C2, MPRIP, DENND4A, STK4, TOPBP1, ZNHIT6, TRIM44, GRID1, ABTB3, ECT2, SRC, GAN, PCLO, RAB11FIP3, MMP7, RBPJ, MBD5, S100A4, LAMC1, EPB41L1, RPLP2, CPLX2, IGF2BP1, PCM1,
TRIM28, POLD2, COX15, IGF2BP3, BFAR, POGZ, EIF4G3, STX8, ASXL2, FLNB, GTF3C4, MGST1, ITM2B, HSPH1, BRD4, PRDX5, STAU1, YAF2, DLG1, SIPA1L3, PUS1, RPL7, SWT1, HOOK3, TXLNA,
PPFIBP2, SORCS1, SLC35F3, HP1BP3, CSE1L, PLEKHA6, CALR, DTNBP1, XRCC4, BSG, NEBL, CYP24A1, JADE3, FBXO17, TNFRSF10A, ENO1, YWHAG, TMEM132A, ACACA, PSMD12, PLD5, EIF2A, HNF1A, ABLIM1, COPB2,
NONO, TYW1B, AREG, CTDSPL, TPI1, RNF213, KIAA1217, COA4, STK38, SMARCA1, UBR5, LCORL, EEF1B2, ADCY9, HDGF, B4GALT5, SIRT7, CDR2, UBA1, NRCAM, ITGB4, AKAP10, SLC16A1, TP53, TSC22D1,
ABTB2, PTPN11, RPLP1, URI1, VPS54, GART, ADISSP, EHMT1, NUP153, KIF5B, DCAF6, ARHGAP35, SNX1, ZNF765, USP1, MAML2, IP6K1, PLD3, WNK1, CERT1, NAP1L1, BTAF1, KCNH8, ILRUN, KRT8,
SMARCC1, TGFB2, ITM2C, KMT2C, UBE2D3, IGSF11, TUBA1B, DCAF11, SYNRG, PLCB4, TRIO, ANKRD30A, RBBP5, TKT, IQGAP1, UIMC1, DIDO1, SNRPB2, GRIN2B, RRP1B, ALDH3A1, LARGE1, EYA4, NUDC, ATXN2,
NUCKS1, XPR1, SLC7A7, RASSF3, TPD52, YWHAE, REV3L, FBH1, NT5C2, RRM2B, SNRPB, CEP89, PPM1A, STXBP5, N4BP1, TSC2, RPL37, SQSTM1, PHTF2, ACTN4, CMIP, DDX52, MAPK10, YIPF5, LMCD1,
CAPN1, TMOD3, UBE2H, AKR1B10, PTOV1, ANXA1, PPP1R12A, PHB2, MRPS34, ITPRIPL2, SMARCC2, GLIS3, ZMYND8, ILF3, GNB1, KDM2A, TMPO, UACA, DDTL, AXL, ZKSCAN1, NPAS2, EXOSC6, CUEDC1, WDR47,
CYP1B1, SMAD3, RBM15, HNRNPA2B1, MAST2, MICU1, SUMO2, KDELR1, AP1S3, PNISR, TULP3, BCLAF1, ATG12, ENAH, AFF1, FLII, CTCF, NPLOC4, ITFG1, GABPB1, RPL4, EXT1, TUFM, COPS6, CAMK1D,
IGFBP4, GALNT11, IFT140, ZNF280D, NCOA3, SSBP3, LASP1, TERF2, PRAG1, MYH9, DDRGK1, RPS16, TCTN2, DHX37, PACSIN2, TSEN2, ABHD2, RORA, MTCL1, VPS41, RBM8A, PFDN2, APTX, ABCC2, FAM234A,
PARD3B, LOC112694756, FANCC, PCNX4, OPN3, FKBP1A, CD46, CELSR1, KRT7, SUPT20H, YTHDF2, AOPEP, ANKRD52, MRPL20, CENPB, GTF2I, MAML3, RGS12, FGD4, RERE, POLH, NRG1, SMAD2, MRPL19, PUF60,
UBL4A, PHPT1, FLNA, INVS, PLEC, NUDT19, HUWE1, TLN1, ANLN, CPPED1, SKAP2, SLC3A2, DNMBP, DDX56, TAGLN2, ANXA8L1, EIF4G2, MAVS, GSK3A, RPS6, RBM25, PSMD8, LRP10, RHOT1, LAMTOR4,
ZNF398, EIF4B, GPR135, AVL9, WDR73, CKAP2, ZBTB20, ALDH1A1, RAB40C, ABR, TMC5, SKIC3, EMP2, RAPGEF1, GNA11, KANSL1, SMURF1, TALDO1, PALLD, GAPDH, FAT1, ATP6V1A, KPNA6, GSTCD, PARD6B,
MZT2A, SNRPD3, RNF121, EP400, APRT, UBAP2L, MBOAT1, MMS22L, PHB1, PFN1, LACTB2, BMP4, PTTG1IP, ZEB1, RPL12, TSPAN4, TRPC4AP, TNS3, ZFHX3, S100A6, ALDH3A2, SRRM2, IFFO2, EIF5B, COA1,
LDLRAD3, ARB2A, MCEE, TUBA1A, FBXL5, APLP1, EGFR, SFXN1, QSER1, ACOD1, NFE2L1, KRT81, PDXK, GALNT10, ASAP1, AHNAK2, FRAS1, ATL3, RUSC2, IGF1R, SEPTIN7, RNF24, PUM3, RILPL1, MAP4,
KLF7, SPTBN1, PIGB, KRT19, RBM47, TRAPPC12, TMCC1, ANXA2, PON2, ROCK1, NQO1, ACOX1, RC3H1, CAVIN1, TSPAN15, DCAF7, SCAPER, H3-3B, RPS14, PAFAH1B2, RAB33B, MGA, TEAD1, BUD23

Down-regulated or lower (500):
AAGAB, ABCC1, ABCC3, ACBD6, ACER3, ACSL3, ADAM10, ADD3, AFF4, AGR2, AK1, AK8, AKAP13, AKT3, ANAPC5, ANKFY1, ANKH, ANKIB1, ANKRD11, ANKRD17, AP2S1, ARFGEF1, ARHGAP12, ARHGAP24, ARHGAP5,
ARHGEF12, ARHGEF28, ARIH1, ASPH, ASXL1, ATG7, ATP2A2, ATP8B1, ATRX, ATXN7, B4GALT1, B4GALT4, BAIAP2L1, BCAS1, BCAS3, BCL2L1, BCL9L, BLTP3A, BMPR1B, BORCS5, BRWD1, BRWD3, BTBD9, C5, CA12,
CABIN1, CACNA1D, CALU, CAMKMT, CCDC12, CCDC91, CD44, CD55, CD99L2, CDC27, CDC42BPB, CDC42SE2, CEMIP2, CEP350, CFAP44, CFH, CHCHD2, CHD6, CHPT1, CKAP4, CLIP2, CLN6, CLNS1A, CMTM8, CNNM2,
CNTN1, CNTNAP3B, COL5A2, COQ10B, CP, CPNE4, CPT1A, CRIM1, CRLF3, CSGALNACT1, CSNK2A2, CTBP2, CUL3, CUL4A, CUL5, CUX1, CYB5B, CYRIB, CYSTM1, CYTH3, DCBLD2, DDX10, DENND1A, DENND4C, DENND5B,
DGKD, DIAPH2, DIAPH3, DIS3L2, DMXL2, DNAAF9, DNAJC11, DOCK4, DOCK5, DPYSL2, DSPP, DUSP5, DYNC1LI1, EBF1, EGLN1, EHBP1, EIF4A1, ELF2, ELL2, ELMO1, EML4, ENSA, EPHX1, ERC2, ETF1,
ETFA, EVA1C, EVL, EXOC6B, FAM114A1, FAM20B, FAM222B, FBXL20, FCGBP, FGA, FGFR1, FGG, FN1, FNBP4, FNDC3B, FOSL1, FOXK1, GABRB3, GALNT1, GATAD2B, GCLM, GCN1, GFPT1, GGNBP2, GIPC1,
GLG1, GNPDA1, GOLGA4, GOLGB1, GOLM1, GOLPH3L, GOSR1, GPATCH8, GPC6, GPCPD1, GPHN, GPR39, GPRC5A, GPRIN3, GPS2, GRAMD1A, GRAMD1B, GRB14, GRB2, HACD2, HDAC8, HEATR5A, HERC1, HIF1A, HIP1,
HIPK2, HM13, HNRNPLL, HNRNPU, HSPA5, HSPA8, HSPA9, HSPG2, ICE2, ID1, IDE, IGF2BP2, IGFBP3, IL6ST, IMMP2L, INO80, INPP4B, IPO7, IRF2BPL, ITGB1, ITGB5, ITPR1, JMJD1C, JUP, KCNT2,
KDM3B, KDM5B, KIF13A, KIF14, KIF21A, KLF3, KPNA4, LDHB, LDLR, LDLRAD4, LIMS1, LINGO2, LMBR1, LONP2, LPGAT1, LRBA, LRCH3, LRIF1, LRP12, LRPPRC, LRRC28, LRRFIP1, LRRFIP2, LTBP1, LTBP4,
LUC7L3, MACF1, MAP1B, MAP2K4, MAP3K2, MARK3, MCU, MED13, MED13L, MED29, MEGF9, METTL16, MGAT5, MINDY2, MKLN1, MORF4L1, MPZL1, MRPS27, MSN, MTFR1, MTUS1, MUC5AC, MUC5B, MUSK, MYCBP2,
MYL6, MYO1B, MYO1D, MYO1E, MZF1, NAA25, NBEA, NCEH1, NCKAP1, NCKAP5, NCOA1, NCOA6, NCOR1, NF1, NFAT5, NFATC2IP, NINL, NIPSNAP2, NOSTRIN, NR1D2, NR4A2, NRDC, NSMCE2, NTN4, OPHN1,
OSBPL10, OSMR, PACS1, PAFAH1B1, PAIP2, PAN3, PAPOLA, PAPSS2, PAQR5, PATJ, PCDHB16, PDE10A, PDE1A, PDE4B, PDE4D, PDE8A, PER2, PEX14, PHF3, PHKA2, PHKB, PIAS1, PIK3C2A, PKM, PLA2G4A,
PLIN4, PLPP1, PM20D1, PNPT1, POLR2A, PPIB, PPP1R12B, PPP2CB, PPP3CA, PPP6C, PPP6R2, PRC1, PRKCA, PRKD2, PROCR, PRPF38B, PRPSAP2, PSD3, PSME4, PTEN, PTGR1, PTK2, PTP4A1, PTPRA, PTPRK,
PUM1, PUM2, R3HDM1, R3HDM2, RAB6A, RABGAP1L, RALGAPA1, RARRES1, RASAL2, RBFOX3, RFX7, RHOA, RHPN2, RIC1, RICTOR, RIN2, RIOK3, RLF, RNF115, RNF168, RNF19A, RNF216, RPL19, RPL37A, RPL8,
RPS11, RPS12, RPS17, RPS19, RPS29, RPS6KC1, RPS7, RPTOR, RRBP1, RREB1, SARS2, SCAF11, SCARB1, SCN8A, SCN9A, SDC1, SDHC, SEC23A, SEPTIN6, SEPTIN9, SERBP1, SETBP1, SETD5, SETDB1, SEZ6L2,
SFSWAP, SHANK2, SHTN1, SIPA1L1, SLA2, SLC10A7, SLC12A2, SLC17A5, SLC1A5, SLC20A2, SLC22A3, SLC23A1, SLC35B4, SLC35D2, SLC38A1, SLCO3A1, SLMAP, SMC6, SMG6, SMOX, SMURF2, SNAP25, SNRPA1, SNX13, SNX25,
SNX6, SON, SOS1, SPAG7, SPATA6L, SPATS2, SPINT2, SPTLC2, SSH2, SSR3, ST3GAL3, ST6GAL2, STAG2, STAM2, SUCO, SUSD1, TACC2, TANC2, TAOK3, TAX1BP1, TBC1D14, TBC1D5, TBC1D8, TBL1XR1, TBX18,
TCEA1, TCF12, TFPI, TGIF1, TGOLN2, THADA, THOC2, THRB, THSD7A, TLK1, TMED10, TMED3, TMEM245, TMEM51, TMEM65, TMTC2, TNFRSF10B, TNFRSF1A, TNPO1, TOB1, TPM1, TPM2, TPM4, TSPAN14, TTC19,
TTC28, TUT4, UBA52, UBE2E2, UBE2G1, UBE2K, UBN2, UBXN2A, UCK2, UGDH, UGGT1, USH1C, USP14, USP32, USP33, USP34, USP40, USP9X, UTRN, UVRAG, VASP, VDAC2, VGLL4, VKORC1L1, VMP1,
VPS13C, VPS45, VPS53, WDFY2, WRN, WSB1, WWOX, WWP1, XRCC6, YIPF4, YWHAQ, YWHAZ, ZBTB1, ZBTB35, ZBTB4, ZFAND3, ZFR, ZNF146, ZNF331, ZNF407, ZNF609, ZSCAN5A, ZSWIM6, ZYG11B, ZZZ3

Set: A549 BMS-536924 1ΜM 24H
